# NADSYN1

Organism: Homo sapiens
Source: CM4AI KOLF21J CRISPRi Gene Perturbation Atlas, Harmonizome

Up-regulated genes (244):
ACOT12, ACTG1, ADCY9, ALG12, ALOX5AP, ANKFY1, ANKRD2, ANKRD34A, ANPEP, APOBEC1, APOBEC4, ARMH2, ARMS2, ARSF, ATP6V0D1, ATRAID, B4GALNT1, BCAN, BCL2L15, BCO1, BTBD19, C11orf86, C19orf67, C1QTNF9, C22orf42,
C2orf66, C2orf78, C4BPA, C7orf25, CADM4, CALML5, CAPSL, CCDC170, CCDC9, CCR3, CD177, CD8A, CFAP184, CFAP99, CFP, CHRNA7, CHST5, CHST6, CLCNKB, CLDN22, CLDN5, CLEC18B, CLEC3A, CMPK2, COMMD7,
CPA3, CPLANE2, CPSF4L, CRCP, CXCL16, CYP4A22, CYP4B1, CYP4F22, CYP4V2, DCDC2, DDB1, DKC1, DMP1, DNAJC6, DOK7, DRC1, DSG3, DUSP1, DYNAP, EBLN1, EIF2B3, EIF5A, ENTPD3, F11R, FAM221B,
FAM9B, FANCI, FBP2, FGFBP1, FMOD, FSCN2, FXYD2, GGTA1, GJB1, GLYAT, GNPNAT1, GNRH2, GPD1, GPR61, GPRC5C, GRK7, GSTA1, H2AC17, H2BC3, HAS3, HAUS4, HCRTR1, HIGD1C, HMGCS1, HNRNPH3,
HPX, HSPA1L, HSPB1, HTR3E, IFNAR2, IFT46, IGIP, IL6, INTS5, ITGB3BP, ITGB7, KIAA0586, KIAA1755, KLK15, KRT17, KRT24, LASP1, LCN1, LDHC, LGALS2, LGALS9, LMNTD1, LMOD3, LOC107986837, LOC122539214,
LOC124900192, LRRC63, MAGIX, MALL, MEF2A, MEIG1, MEIKIN, MIP, MMP20, MRPS18C, MRPS33, MS4A12, MS4A4A, MS4A4E, MUC15, MYL7, MYLK2, NCBP2, NOD2, NOP16, NPIPB11, NPPA, NTRK2, NUS1, NXPH4,
NYX, OCSTAMP, ODAPH, ODR4, OLIG3, OR14A2, OR3A1, OXER1, OXT, P2RY8, PADI1, PAPOLB, PAQR8, PAX5, PCDHA1, PCDHB13, PCDHB8, PCDHGA11, PCDHGB4, PCMT1, PEAK3, PIGB, PLA2G4B, PLA2G4C, PLEK2,
POLD3, POP5, PRB3, PRPF6, PSKH2, RNASEL, RNF212B, ROPN1B, SERHL2, SF3B2, SFTPB, SGCG, SH3BGRL, SIX6, SKOR2, SLC12A7, SLC13A5, SLC1A5, SLC22A25, SLC23A3, SLC25A39, SLC25A6, SLC38A3, SLC6A4, SLC9A2,
SLFN11, SLITRK1, SNTN, SPACA5, SPAM1, SPATA16, SPINK13, SQSTM1, ST6GALNAC1, SULT1A4, TAS1R1, TAS2R46, TBC1D28, TBC1D3I, TBC1D7-LOC100130357, TBX20, TEP1, TESPA1, TEX26, THRSP, THTPA, TLCD1, TMBIM1, TMEM121, TNFAIP2,
TREH, TRIML1, TSPAN16, TSPYL2, TUBB8B, TXLNB, URM1, WDR87, WEE2, WT1, XAF1, YAE1, ZFC3H1, ZNF441, ZNF575, ZNF608, ZNF780A, ZNF799, ZPLD1
